Gene list: CPC017 SKB 24H-kn-62-10.0
Species: Homo sapiens
Database: Enrichr library LINCS L1000 Chem Pert
Set type: genes differentially expressed after treatment with a drug or compound
Resource: https://clue.io/

Up-regulated or higher (77):
- SNAPC3 (small nuclear RNA activating complex polypeptide 3)
- PPP2R5B (protein phosphatase 2 regulatory subunit B'beta)
- GAS2 (growth arrest specific 2)
- SLC29A1 (solute carrier family 29 member 1 (Augustine blood group))
- RREB1 (ras responsive element binding protein 1)
- ZNF362 (zinc finger protein 362)
- RFX1 (regulatory factor X1)
- CRTAP (cartilage associated protein)
- SPPL2B (signal peptide peptidase like 2B)
- ARHGAP28 (Rho GTPase activating protein 28)
- BBS4 (Bardet-Biedl syndrome 4)
- ODAD2 (outer dynein arm docking complex subunit 2)
- SOX11 (SRY-box transcription factor 11)
- RPL31 (ribosomal protein L31)
- DTNA (dystrobrevin alpha)
- CHIC2 (cysteine rich hydrophobic domain 2)
- PPP1R14B (protein phosphatase 1 regulatory inhibitor subunit 14B)
- POP5 (POP5 ribonuclease P/MRP subunit)
- REEP4 (receptor accessory protein 4)
- RFPL2 (ret finger protein like 2)
- GNL3L (G protein nucleolar 3 like)
- PLXNA1 (plexin A1)
- ATP2C1 (ATPase secretory pathway Ca2+ transporting 1)
- BAIAP2 (BAR/IMD domain containing adaptor protein 2)
- SQLE (squalene epoxidase)
- POLR3F (RNA polymerase III subunit F)
- CA14 (carbonic anhydrase 14)
- TJP1 (tight junction protein 1)
- PLXNB1 (plexin B1)
- APEH (acylaminoacyl-peptide hydrolase)
- SLC3A2 (solute carrier family 3 member 2)
- INHBE (inhibin subunit beta E)
- VEGFA (vascular endothelial growth factor A)
- RNASEH2A (ribonuclease H2 subunit A)
- HTR5A (5-hydroxytryptamine receptor 5A)
- SLC30A10 (solute carrier family 30 member 10)
- DEFB1 (defensin beta 1)
- PODXL (podocalyxin like)
- GRK6 (G protein-coupled receptor kinase 6)
- SOD2 (superoxide dismutase 2)
- SERPINB3 (serpin family B member 3)
- PRX (periaxin)
- PTPN6 (protein tyrosine phosphatase non-receptor type 6)
- SPINK2 (serine peptidase inhibitor Kazal type 2)
- CTRB2 (chymotrypsinogen B2)
- HYAL4 (hyaluronidase 4)
- SLC22A1 (solute carrier family 22 member 1)
- PLP1 (proteolipid protein 1)
- PLXDC1 (plexin domain containing 1)
- RPL18 (ribosomal protein L18)
- PLSCR4 (phospholipid scramblase 4)
- ADAMTS8 (ADAM metallopeptidase with thrombospondin type 1 motif 8)
- BRD3OS (BRD3 opposite strand)
- RIMS2 (regulating synaptic membrane exocytosis 2)
- PLS3 (plastin 3)
- HAVCR1 (hepatitis A virus cellular receptor 1)
- PLVAP (plasmalemma vesicle associated protein)
- SERPINB13 (serpin family B member 13)
- RPA1 (replication protein A1)
- ITIH3 (inter-alpha-trypsin inhibitor heavy chain 3)
- ERC2 (ELKS/RAB6-interacting/CAST family member 2)
- CRHR2 (corticotropin releasing hormone receptor 2)
- PLSCR2 (phospholipid scramblase 2)
- PDE6G (phosphodiesterase 6G)
- NPEPL1 (aminopeptidase like 1)
- PTMA (prothymosin alpha)
- SRC (SRC proto-oncogene, non-receptor tyrosine kinase)
- AAK1 (AP2 associated kinase 1)
- NQO2 (N-ribosyldihydronicotinamide:quinone dehydrogenase 2)
- SLC38A7 (solute carrier family 38 member 7)
- HTR3A (5-hydroxytryptamine receptor 3A)
- BNC2 (basonuclin zinc finger protein 2)
- SLC38A6 (solute carrier family 38 member 6)
- PLA2G15 (phospholipase A2 group XV)
- SSTR3 (somatostatin receptor 3)
- ART3 (ADP-ribosyltransferase 3 (inactive))
- SRPK3 (SRSF protein kinase 3)

Down-regulated or lower (130):
- DGCR6L (DiGeorge syndrome critical region gene 6 like)
- SSBP2 (single stranded DNA binding protein 2)
- ZSCAN16 (zinc finger and SCAN domain containing 16)
- NR0B2 (nuclear receptor subfamily 0 group B member 2)
- CPS1 (carbamoyl-phosphate synthase 1)
- PGRMC1 (progesterone receptor membrane component 1)
- MYC (MYC proto-oncogene, bHLH transcription factor)
- PLK1 (polo like kinase 1)
- C6orf62 (chromosome 6 open reading frame 62)
- EML3 (EMAP like 3)
- RAP1GAP (RAP1 GTPase activating protein)
- ASH1L (ASH1 like histone lysine methyltransferase)
- ASGR2 (asialoglycoprotein receptor 2)
- PRB1 (proline rich protein BstNI subfamily 1)
- ZNHIT3 (zinc finger HIT-type containing 3)
- CDC14A (cell division cycle 14A)
- B4GALT1 (beta-1,4-galactosyltransferase 1)
- CDC40 (cell division cycle 40)
- MNAT1 (MNAT1 component of CDK activating kinase)
- ALOX5AP (arachidonate 5-lipoxygenase activating protein)
- ADAM17 (ADAM metallopeptidase domain 17)
- CDK13 (cyclin dependent kinase 13)
- ZNF783 (zinc finger protein 783)
- WDR83OS (WD repeat domain 83 opposite strand)
- RFX5 (regulatory factor X5)
- EIF3M (eukaryotic translation initiation factor 3 subunit M)
- ERLIN1 (ER lipid raft associated 1)
- NPBWR2 (neuropeptides B and W receptor 2)
- MTCL1 (microtubule crosslinking factor 1)
- H2AC11 (H2A clustered histone 11)
- APOC4 (apolipoprotein C4)
- CHRNG (cholinergic receptor nicotinic gamma subunit)
- SGF29 (SAGA complex associated factor 29)
- TIMM17B (translocase of inner mitochondrial membrane 17B)
- TOMM70 (translocase of outer mitochondrial membrane 70)
- BRCA2 (BRCA2 DNA repair associated)
- CIB2 (calcium and integrin binding family member 2)
- ATP9A (ATPase phospholipid transporting 9A)
- CACNB1 (calcium voltage-gated channel auxiliary subunit beta 1)
- DNAJC6 (DnaJ heat shock protein family (Hsp40) member C6)
- ZNF787 (zinc finger protein 787)
- ZNHIT6 (zinc finger HIT-type containing 6)
- RBM6 (RNA binding motif protein 6)
- CDH6 (cadherin 6)
- FAM234B (family with sequence similarity 234 member B)
- BZW1 (basic leucine zipper and W2 domains 1)
- HADHA (hydroxyacyl-CoA dehydrogenase trifunctional multienzyme complex subunit alpha)
- DYRK2 (dual specificity tyrosine phosphorylation regulated kinase 2)
- ZNRF4 (zinc and ring finger 4)
- FSTL3 (follistatin like 3)
- RAB3GAP1 (RAB3 GTPase activating protein catalytic subunit 1)
- NR0B1 (nuclear receptor subfamily 0 group B member 1)
- HCG4 (HLA complex group 4)
- KPLCE (KPRP N-terminal and LCE C-terminal like protein)
- LAMA3 (laminin subunit alpha 3)
- CPS1-IT1 (CPS1 intronic transcript 1)
- HMBS (hydroxymethylbilane synthase)
- RBM15B (RNA binding motif protein 15B)
- USP1 (ubiquitin specific peptidase 1)
- AASDHPPT (aminoadipate-semialdehyde dehydrogenase-phosphopantetheinyl transferase)
- ZZEF1 (zinc finger ZZ-type and EF-hand domain containing 1)
- BIRC2 (baculoviral IAP repeat containing 2)
- CRY2 (cryptochrome circadian regulator 2)
- NTRK2 (neurotrophic receptor tyrosine kinase 2)
- IKBKE (inhibitor of nuclear factor kappa B kinase subunit epsilon)
- TM9SF1 (transmembrane 9 superfamily member 1)
- DHRS2 (dehydrogenase/reductase 2)
- STIMATE (STIM activating enhancer)
- ZNHIT1 (zinc finger HIT-type containing 1)
- ZNHIT2 (zinc finger HIT-type containing 2)
- TPD52L2 (TPD52 like 2)
- ATG3 (autophagy related 3)
- ADCY2 (adenylate cyclase 2)
- PUM2 (pumilio RNA binding family member 2)
- EHMT1 (euchromatic histone lysine methyltransferase 1)
- CLEC4M (C-type lectin domain family 4 member M)
- BRD4 (bromodomain containing 4)
- ZNF79 (zinc finger protein 79)
- CHRNB1 (cholinergic receptor nicotinic beta 1 subunit)
- CADM3 (cell adhesion molecule 3)
- CSTF2 (cleavage stimulation factor subunit 2)
- ZYX (zyxin)
- QTGAL (queuosine-tRNA galactosyltransferase)
- COL8A1 (collagen type VIII alpha 1 chain)
- ZPBP (zona pellucida binding protein)
- BMP3 (bone morphogenetic protein 3)
- ARPC4 (actin related protein 2/3 complex subunit 4)
- KLK13 (kallikrein related peptidase 13)
- ATP6V0C (ATPase H+ transporting V0 subunit c)
- ZNF839 (zinc finger protein 839)
- ZRSR2 (zinc finger CCCH-type, RNA binding motif and serine/arginine rich 2)
- CPNE6 (copine 6)
- BCKDK (branched chain keto acid dehydrogenase kinase)
- NRF1 (nuclear respiratory factor 1)
- DDX27 (DEAD-box helicase 27)
- GYS1 (glycogen synthase 1)
- ATP2C1 (ATPase secretory pathway Ca2+ transporting 1)
- MAPKBP1 (mitogen-activated protein kinase binding protein 1)
- EXTL1 (exostosin like glycosyltransferase 1)
- APOOL (apolipoprotein O like)
- OGT (O-linked N-acetylglucosamine (GlcNAc) transferase)
- RACK1 (receptor for activated C kinase 1)
- AP3D1 (adaptor related protein complex 3 subunit delta 1)
- ZP2 (zona pellucida glycoprotein 2)
- RAB27A (RAB27A, member RAS oncogene family)
- IKBKB (inhibitor of nuclear factor kappa B kinase subunit beta)
- HGF (hepatocyte growth factor)
- CDHR1 (cadherin related family member 1)
- CCDC25 (coiled-coil domain containing 25)
- GATA3 (GATA binding protein 3)
- FDFT1 (farnesyl-diphosphate farnesyltransferase 1)
- PMM2 (phosphomannomutase 2)
- C2 (complement C2)
- CD33 (CD33 molecule)
- CGREF1 (cell growth regulator with EF-hand domain 1)
- KNG1 (kininogen 1)
- ZSCAN12 (zinc finger and SCAN domain containing 12)
- ACAN (aggrecan)
- CCL5 (C-C motif chemokine ligand 5)
- CHD7 (chromodomain helicase DNA binding protein 7)
- ARIH1 (ariadne RBR E3 ubiquitin protein ligase 1)
- AMIGO2 (adhesion molecule with Ig like domain 2)
- POLR1HASP (POLR1H antisense, pseudogene)
- BCL10 (BCL10 immune signaling adaptor)
- GP2 (glycoprotein 2)
- ADM (adrenomedullin)
- ATF5 (activating transcription factor 5)
- GRN (granulin precursor)
- HIKESHI (heat shock protein nuclear import factor hikeshi)
- ZNF84 (zinc finger protein 84)
